CRCGN014_HEPG2_24H:G06
Homo sapiens, Harmonizome dataset Carcinogenome Chemical Perturbation Carcinogenicity Signatures

fd & c blue no. 2 40.0 um perturbation at 24 h in HEPG2 (Carcinogenome)

Set type: small molecule perturbation
Association: gene-small molecule perturbation associations by differential expression of gene following small molecule perturbation
Measurement: gene expression by L1000 assay

Increased expression (16):
NOTCH1, LCN2, HERC6, STK10, DUSP11, IQGAP1, GPER1, CEBPZ, AXIN1, NOSIP, SATB1, STXBP2, LRP10, TIMM22, KLHDC8A, UGCG

Decreased expression (19):
CCDC86, TLR4, CDC20, SLC35F2, ST6GALNAC2, HSD17B11, PLEKHJ1, LDHD, FGFR4, CCNB2, GNAS, MAPK13, SUPV3L1, CCP110, MYF5, PEG10, ALDH7A1, TCFL5, RBMS3
